epirizole-7292
Homo sapiens, Harmonizome dataset CMAP Signatures of Differentially Expressed Genes for Small Molecules

Set type: small molecule perturbation
Association: gene-small molecule associations by differential expression of gene following small molecule perturbation
Measurement: gene expression by microarray

Increased expression (99):
PDLIM7 SLC25A28 TAF5L SKP2 STAG3L4 PLXNB3 TMEM63A ZNF639 AAK1 BAZ2A PLD3 SH3BP2 SOBP RTL10 TUSC3 PBX2 PRB1 TK2 IRF2BP1 TGFBI TPM1 CEP162 CNTNAP2 SENP6 TRIM25
LIPG CYLC1 GPRIN2 HAUS5 RAD52 DAPK3 ZNF770 ARHGEF26 FOXO4 ZC3H7B PLXND1 PMFBP1 ARHGAP35 ELOVL5 H1-3 H2BC17 FRMD8 MIIP XYLB ZNF783 ANGPTL2 CLCN4 PRLR TLN2 ADARB1
ARAP1 TIAM1 OAS2 ADCY6 NFKB2 TRIM14 PAX2 GATA2 ABCA3 PRKCE CDKN2D ZFP30 PCDH7 PDE4DIP ZER1 NDE1 MARS1 SAP30 ABCB9 ZFYVE9 ZHX3 FOXG1 QTGAL SLC5A2 CLIP4
TM4SF1 ATP2C2 MAPK7 MTCP1 TNS1 SIVA1 TXLNG FOXN3 DNAJB5 IFNA14 RO60 CDC25C EFNA3 APBB3 TNK1 PGCKA1 SLC9A7 ARMC9 AKR1B10 VPS53 DRC9 GNG3 ITGB5 CDK3

Decreased expression (98):
- ACAD10 (acyl-CoA dehydrogenase family member 10)
- ACVR2B (activin A receptor type 2B)
- AKR1B1 (aldo-keto reductase family 1 member B)
- ANKRD40 (ankyrin repeat domain 40)
- AP1AR (adaptor related protein complex 1 associated regulatory protein)
- ARHGAP5 (Rho GTPase activating protein 5)
- ATG16L1 (autophagy related 16 like 1)
- B3GNT2 (UDP-GlcNAc:betaGal beta-1,3-N-acetylglucosaminyltransferase 2)
- B3GNT3 (UDP-GlcNAc:betaGal beta-1,3-N-acetylglucosaminyltransferase 3)
- BBS1 (Bardet-Biedl syndrome 1)
- BIN3 (bridging integrator 3)
- BOLA1 (bolA family member 1)
- C1orf159 (chromosome 1 open reading frame 159)
- CAPN5 (calpain 5)
- CCDC88C (coiled-coil and HOOK domain protein 88C)
- CDKN2AIP (CDKN2A interacting protein)
- CFAP69 (cilia and flagella associated protein 69)
- CHKB (choline kinase beta)
- CLASP1 (cytoplasmic linker associated protein 1)
- CLEC16A (C-type lectin domain containing 16A)
- CLUHP3 (CLUH pseudogene 3)
- COLGALT2 (collagen beta(1-O)galactosyltransferase 2)
- COMMD10 (COMM domain containing 10)
- CORO2A (coronin 2A)
- CYP17A1 (cytochrome P450 family 17 subfamily A member 1)
- DAPP1 (dual adaptor of phosphotyrosine and 3-phosphoinositides 1)
- DLK1 (delta like non-canonical Notch ligand 1)
- DNM1 (dynamin 1)
- DYNC2H1 (dynein cytoplasmic 2 heavy chain 1)
- ECHDC1 (ethylmalonyl-CoA decarboxylase 1)
- EIF5A2 (eukaryotic translation initiation factor 5A2)
- ETS2 (ETS proto-oncogene 2, transcription factor)
- EYA4 (EYA transcriptional coactivator and phosphatase 4)
- FANCF (FA complementation group F)
- FBXW7 (F-box and WD repeat domain containing 7)
- FOXJ2 (forkhead box J2)
- FZD3 (frizzled class receptor 3)
- GPATCH2L (G-patch domain containing 2 like)
- GPRASP1 (G protein-coupled receptor associated sorting protein 1)
- H2AC17 (H2A clustered histone 17)
- H3C8 (H3 clustered histone 8)
- HAUS6 (HAUS augmin like complex subunit 6)
- HDAC5 (histone deacetylase 5)
- HINFP (histone H4 transcription factor)
- HIRA (histone cell cycle regulator)
- HLA-J (major histocompatibility complex, class I, J (pseudogene))
- HMOX1 (heme oxygenase 1)
- HSD3B2 (hydroxy-delta-5-steroid dehydrogenase, 3 beta- and steroid delta-isomerase 2)
- HSPB8 (heat shock protein family B (small) member 8)
- IFI6 (interferon alpha inducible protein 6)
- IFT54 (intraflagellar transport 54)
- INF2 (inverted formin 2)
- IREB2 (iron responsive element binding protein 2)
- JCAD (junctional cadherin 5 associated)
- KDM4D (lysine demethylase 4D)
- KIAA0894
- KIRREL1 (kirre like nephrin family adhesion molecule 1)
- KLC2 (kinesin light chain 2)
- LYL1 (LYL1 basic helix-loop-helix family member)
- MACO1 (macoilin 1)
- MANBA (mannosidase beta)
- MCMBP (minichromosome maintenance complex binding protein)
- MFGE8 (milk fat globule EGF and factor V/VIII domain containing)
- MGC12488
- MN1 (MN1 proto-oncogene, transcriptional regulator)
- MNS1 (meiosis specific nuclear structural 1)
- MOGS (mannosyl-oligosaccharide glucosidase)
- MRPL44 (mitochondrial ribosomal protein L44)
- MXRA8 (matrix remodeling associated 8)
- NABP2 (nucleic acid binding protein 2)
- OSMR (oncostatin M receptor)
- PACSIN3 (protein kinase C and casein kinase substrate in neurons 3)
- PCOLCE (procollagen C-endopeptidase enhancer)
- PEG3 (paternally expressed 3)
- PHKG2 (phosphorylase kinase catalytic subunit gamma 2)
- RBL1 (RB transcriptional corepressor like 1)
- RNF170 (ring finger protein 170)
- S100A14 (S100 calcium binding protein A14)
- SFT2D2 (SFT2 domain containing 2)
- SLC29A3 (solute carrier family 29 member 3)
- SLC38A12 (solute carrier family 38 member 12)
- SPSB1 (splA/ryanodine receptor domain and SOCS box containing 1)
- STAR (steroidogenic acute regulatory protein)
- TBC1D16 (TBC1 domain family member 16)
- TCN1 (transcobalamin 1)
- TESK1 (testis associated actin remodelling kinase 1)
- TLCD3A (TLC domain containing 3A)
- TMEM132A (transmembrane protein 132A)
- TMOD3 (tropomodulin 3)
- TOMM22 (translocase of outer mitochondrial membrane 22)
- TOR4A (torsin family 4 member A)
- TPRA1 (transmembrane protein adipocyte associated 1)
- TUBA3C (tubulin alpha 3c)
- ZBTB25 (zinc finger and BTB domain containing 25)
- ZC3H12A (zinc finger CCCH-type containing 12A)
- ZNF350 (zinc finger protein 350)
- ZNF574 (zinc finger protein 574)
- ZNHIT2 (zinc finger HIT-type containing 2)
